# ETS1 SHRNA DU145 HUMAN GSE59020 RNASEQ UP

Organism: Homo sapiens
Source: ChEA3 benchmark signatures
Content: genes that go up after a single transcription factor is knocked out, knocked down or overexpressed (GEO study)

Genes (414):
ABCC3, ACLY, ACTB, ACTN1, ACTN4, ACTR2, ADAM15, ADAM9, ADGRF1, ADIPOR1, AGRN, AHCY, AHNAK, AKAP12, AKT2, ALDH1A3, ALDOA, AMFR, ANKRD13A, ANKRD52, ANXA11, ANXA2, ANXA5, ANXA7, AP1B1,
AP2M1, APLP2, APOBEC3C, APP, AQP3, ARF1, ARHGAP29, ARPC1A, ASPH, ATF4, ATL3, ATP13A3, ATP1A1, ATP6AP1, ATP6V1E1, ATP9A, ATXN10, B2M, BAG6, BCAP31, BNIP3L, CALM1, CALM2, CALM3, CALR,
CALU, CAP1, CAPN1, CAPN2, CAPZB, CAV2, CAVIN1, CCN1, CCND1, CCT6A, CD151, CD24, CD46, CD59, CD81, CDH11, CDK16, CFL1, CHD3, CHPF, CLDN1, CLDN4, CLIC4, CLSTN1, CLTC,
CMIP, CNN2, COL2A1, COL4A1, COL4A2, COL6A1, COL6A2, COLGALT1, COPA, COPG1, CPSF1, CRIM1, CSNK2A2, CTNNB1, CTSA, CTSB, CTSD, CTSL, CYB5R3, CYC1, DCAF7, DCTN1, DDB1, DDOST, DDR1,
DDX5, DESI2, DHCR7, DKK1, DLG5, DNAJB6, DNMT1, DNPEP, DPYSL2, DRAP1, DUSP4, DUSP5, DUSP6, DYNC1H1, EEF1A1, EEF1A2, EEF1G, EFEMP1, EFHD2, EIF3B, EMC10, ENSA, ENTREP3, EPHA2, EPN1,
EPRS1, ERGIC3, ERO1A, EZR, F2RL1, FADS2, FAM3C, FBLIM1, FERMT2, FHL2, FKBP1A, FKBP8, FLII, FLNA, FLNB, FLNC, FN1, FNDC3B, FSCN1, FST, FSTL1, FTH1, FZD8, GAA, GANAB,
GAS6, GBA2, GBF1, GCN1, GFPT1, GIPC1, GLS2, GNAS, GNB1, GNS, GOLM1, GPAA1, GPRC5A, GPRC5C, GRB2, GRINA, GRN, H1-0, H3-3B, HAS3, HDLBP, HIF1A, HLA-A, HLA-C, HLA-E,
HMGA1, HMGCS1, HMGN2, HMOX1, HOXB13, HPCAL1, HSF1, HSP90AA1, HSP90AB1, HSP90B1, HSPG2, HUWE1, HYOU1, IARS2, ICAM1, IER2, IFITM3, IGFBP3, IGFBP4, IGFBP5, INTS1, IRF2BPL, ITGA2, ITGA6, ITGB1,
ITGB4, JUP, KCNMA1, KDELR2, KIF1C, KIFC3, KLC1, KRT18, KRT19, KRT7, KRT8, KRT81, KTN1, LAMA5, LAMB3, LAMC2, LAMP1, LAPTM4A, LDLR, LDOC1, LEPROT, LGALS3BP, LIMK1, LMAN1, LPCAT1,
LRATD2, LRRC59, LRRK1, LTBP2, MAF1, MAGED1, MAL2, MAP4K4, MAPK8, MAPRE1, MARCKSL1, MARS1, MBOAT2, MBTPS1, MCL1, MDH2, MED15, MFGE8, MICAL2, MICB, MORF4L1, MPRIP, MSMP, MSN, MT-CO1,
MT-ND3, MT2A, MTA1, MTPN, MUC5B, MYBL1, MYH9, MYL9, NCSTN, NDST1, NEDD4L, NF2, NFE2L1, NIBAN2, NME2, NPC1, NPEPPS, NRBP1, NRP1, NT5E, OAZ1, OGDH, PABPC1, PDCD6, PDIA3,
PDIA6, PDLIM1, PFKL, PFKP, PGK1, PHGDH, PHLDA1, PIEZO1, PIGT, PKP1, PLAT, PLAU, PLD3, PLEC, PLEKHB2, PLOD1, PLOD2, PLXNB2, PNPLA6, PPARD, PPIA, PPIB, PPIF, PPP1R10, PPP2R1A,
PRDX1, PRDX2, PRDX3, PRPF8, PRR13, PRRC2A, PRRC2B, PSMD2, PSMD3, PTK7, PTPN1, PTPRF, PTPRS, PTTG1IP, PUF60, PXDN, PYGB, QSOX1, RAB5B, RAB7A, RABL6, RALY, RBCK1, RDH10, RGPD1,
RHOC, RPL13A, RPL8, RPS11, RPS24, RTN4, SBF1, SCARB1, SDC1, SEC24C, SEC61A1, SELENON, SEMA3F, SEMA4B, SEPTIN6, SERF2, SERINC2, SERINC3, SH3BGRL3, SHISA5, SHMT2, SLC25A39, SLC35B2, SLC35E2B, SLC35F2,
SLC39A6, SLC52A2, SMG5, SNRNP200, SPARC, SPINT1, SPINT2, SPRY4, ST14, ST3GAL1, STAT3, STC2, STT3A, SULF2, SUMO3, SUSD2, SYNGR2, TACSTD2, TAGLN, TAGLN2, TECR, TGFBI, TGFBR2, TGM2, THBS1,
TIMP2, TM4SF1, TM9SF3, TMEM9, TMSB4X, TNFRSF10B, TNFRSF21, TNS3, TOP1, TPD52L2, TPM1, TPM4, TPT1, TRAM1, TRIB3, TRIM28, TRPC4AP, TSC22D1, TTC3, TUBB6, TXNIP, TXNRD1, UAP1, UBA1, UBB,
UBC, UHMK1, UPP1, VCL, VCP, WARS1, WDR1, YWHAB, YWHAQ, YWHAZ, ZDHHC18, ZMIZ2, ZSWIM8, ZYX
